Gene set: Ch25h BMDM Knockout GSE58993
Species: Mus musculus
Database: Enrichr library RNA-Seq Disease Gene and Drug Signatures from GEO
Study: GSE58993
Set type: genes differentially expressed between conditions of a GEO RNA-seq study
Resource: http://www.ncbi.nlm.nih.gov/geo/

Up-regulated or higher (497):
Abcc1, Abcc5, Abi1, Abracl, Acaca, Acat2, Acly, Acod1, Acp2, Acsl1, Acsl5, Acvr1b, Adgre1, Adora2b, Agfg1, Ago1, Ago3, Agpat5, Agrn, Agtrap, Ak4, Akap9, Akna, Aldoa, Ampd3,
Anp32b, Anpep, Anxa3, Aoah, Apbb1ip, Apoe, Appl1, Arg1, Arhgap31, Arhgdia, Arhgdib, Arpc1b, Arpc4, Arrb2, Atf7, Atp2a2, Atp2c1, Atp5f1b, Atxn2l, B2m, Batf, Bcl2a1a, Bdp1, Birc3, Bnip2,
Bnip3, Bsg, Btg1, C1qb, C1qc, C5ar1, Calcrl, Calm2, Canx, Capzb, Cbl, Ccdc50, Ccdc71l, Ccl5, Ccl6, Ccl9, Cd302, Cd33, Cd38, Cd48, Cd74, Cd81, Cdc42, Cdc42se2, Cdkn1b,
Cdv3, Cemip2, Cers6, Cfl1, Cfp, Clcn5, Clec4a1, Clec4d, Clec4e, Cln5, Cnbp, Cp, Csf1r, Csf3r, Cstb, Ctnnd1, Ctsc, Ctsz, Cxcl16, Cxcl2, Cxcl3, Cyb5b, Cybb, Cyp51, Dab2,
Dag1, Dazap2, Dbi, Dhcr24, Dhx15, Dld, Dnajc1, Dpysl2, Dusp16, Dynll1, Ebi3, Ednrb, Eea1, Eeig2, Efhd2, Egln1, Egln3, Ehd1, Eif3a, Eif4g2, Elk3, Elovl1, Emb, Eno1, Entpd4,
Erdr1x, Ero1a, Ext1, F10, Fabp5, Fads1, Fam120a, Fam20c, Fasn, Fbxl5, Fbxo22, Fcer1g, Fcgr2b, Fdft1, Fdps, Fkbp15, Flnb, Fnbp1, Fnbp1l, Fndc3b, Foxn2, Foxp4, Fpr1, Fpr2, Frmd4b,
Fth1, Fus, Fyb1, Gapdh, Gas7, Gatm, Gda, Gdpd1, Glrx, Glud1, Gm10123, Gm16867, Mtrnr2l7, Entpd4b, Gmfg, Gnaq, Gnb1, Gng12, Gpd2, Gpr84, Gspt1, Gsr, Gys1, H2-Ab1, H2-Q7,
H2az1, Hcfc1, Hcls1, Hdac9, Hdgf, Hif1a, Hk2, Hmgcr, Hmgcs1, Hmgn2, Hmox1, Hnrnpa0, Hnrnpab, Hnrnpf, Hnrnpu, Hook3, Hp, Hps3, Hsd17b7, Hspa4, Hspd1, Hvcn1, Idh1, Idi1, Ier3,
Ifitm2, Ifitm3, Ifnar1, Ifnar2, Ifngr1, Ifngr2, Igsf6, Ikbke, Il1a, Il1b, Insig1, Irak3, Irf2bp2, Itga4, Itgam, Itgav, Itgb2, Itgb8, Itsn1, Jak2, Klf3, Klf7, Kmt2e, Kmt5a, Kpnb1,
Larp4, Larp4b, Lcn2, Lcp1, Lcp2, Ldha, Ldlr, Leng8, Lims1, Lox, Lpcat2, Lrp10, Lrrc25, Lrrc58, Lss, Ly6a, Lztfl1, Malt1, Map4, Map4k4, Mapre2, Marcks, Marcksl1, Marco, Mat2a,
Mcoln2, Mfap3l, Mfsd1, Mif, Mindy2, Mki67, Mmachc, Mmp12, Mmp13, Mmp14, Mrc1, Mrfap1, Ms4a4a, Ms4a6d, Ms4a7, Msmo1, Msn, Msr1, mt-Atp6, mt-Co2, mt-Co3, mt-Cytb, mt-Nd1, mt-Nd2, mt-Nd3,
mt-Nd4, mt-Nd5, Mt1, Mt2, Mtdh, Mtmr6, Mvd, Myadm, Myo10, Myof, N4bp1, Naca, Ncf1, Ncoa4, Nek6, Nfe2l1, Nfe2l2, Nfkb2, Nfkbia, Ninj1, Nisch, Npm1, Nr3c1, Nrp2, Nsdhl,
Ogt, Orai2, Osbpl3, P4hb, Pank3, Pcm1, Pde4b, Pdpn, Pdzd8, Pf4, Pfkfb3, Pfn1, Pgam1, Pgd, Pgk1, Pid1, Gpi1, Pik3cg, Pik3r5, Pik3r6, Pilra, Pip4k2b, Pira2, Pirb, Pla2g4a,
Pla2g7, Plec, Plek, Plekha1, Pltp, Pmp22, Pmvk, Ppia, Ppp1cc, Ppp1r12b, Ppp3r1, Prdx5, Prelid1, Prex1, Prkcd, Psma6, Psme2, Ptafr, Ptbp1, Pten, Ptges, Ptpn1, Ptpn6, Ptpre, Ptprj,
Ifi208, Rab11fip1, Rab32, Rab7, Rac1, Rac2, Ran, Rap2a, Rap2b, Rasgrp1, Rassf4, Rbm3, Rbpj, Rcl1, Rdh11, Rest, Rhog, Rhoq, Rnaset2b, Rnf13, Rnf130, RP24-560O24, Rpl10, Rpl11, Rpl18,
Rpl24, Rpl37, Rpl37a, Rpl9, Rps13, Rps17, Rps25, Rps27, Rps29, Saa3, Samsn1, Sash1, Sc5d, Scamp1, Scd2, Scpep1, Sdc4, Selenop, Serbp1, Serpinb2, Set, Sgms1, Sh3bgrl, Sh3bgrl2, Sh3kbp1,
Sirpa, Slamf1, Slc12a6, Slc16a10, Slc16a3, Slc20a1, Slc25a1, Slc25a37, Slc2a1, Slc2a6, Slc31a1, Slc31a2, Slc39a14, Slc43a2, Slc44a1, Slc48a1, Slc72a1, Slc71a2, Slc7a11, Slc7a2, Smad2, Smc6, Snhg11, Sod2, Spaca6,
Spata13, Spcs3, Spi1, Spp1, Sqle, Srebf2, Srrm2, Srsf2, Srsf5, St3gal1, St8sia4, Stab1, Stard4, Stard5, Stip1, Stk38, Stx4a, Sumo2, Surf4, Susd6, Syk, Taf1, Tagln2, Tardbp, Tarm1,
Tbc1d2b, Tbc1d9b, Tcp1, Tfec, Tgfbi, Timp1, Tkt, Tlr1, Tmem170b, Tmem41b, Tmsb4x, Tnf, Tnfaip2, Tnfaip3, Tnfaip8, Tnfrsf1b, Tnfsf9, Tnip1, Tpi1, Tpm4, Tpr, Tram2, Trim36, Trp53inp2, Trps1,
Tuba1b, Tubb5, Twf1, Txn1, Txnip, U90926, Ube2q2, Uhmk1, Usp24, Vamp3, Vasp, Vmp1, Wfdc17, Xpo1, Xylt2, Ywhae, Zdhhc2, Zdhhc9, Zeb2, Zfp263, Zmiz1, Znrf2

Down-regulated or lower (498):
Resf1, Bltp1, Creb5, 9530068E07Rik, 9930111J21Rik1, 9930111J21Rik2, Coxfa4l3, Abca1, Abcg1, Actb, Actg1, Actr2, Actr3, Adam8, Adap2, Adar, Aff1, Aftph, Ahnak, AI607873, Aim2, Akr1a1, Akt3, Alcam, Ankfy1,
Ankrd17, Anxa5, Apaf1, Apobec1, Apobec3, Arel1, Arf3, Arhgap30, Arid4a, Arl6ip1, Arpc2, Ascc3, Asph, Ass1, Atf3, Atl3, Atp11b, Atp1b3, Atp6v1a, Atp6v1b2, Atp6v1d, Atxn7l1, Axl, Azin1, Treml6,
B4galt5, Baz2a, Bbx, BC005537, BC094916, Birc6, Blnk, Brd2, C3, C3ar1, Calm1, Capg, Capn2, Carhsp1, Casp1, Casp4, Casp8, Ccl12, Ccl2, Ccl3, Ccl7, Ccnd1, Ccnd2, Ccrl2, Cd164,
Cd180, Cd274, Cd300lf, Cd36, Cd40, Cd47, Cd68, Cd69, Cd72, Cd83, Cd86, Cdk14, Cdkn1a, Cflar, Ch25h, Chd7, Chd9, Clic4, Clk1, Cmpk2, Cnbd2, Cndp2, Coa5, Comt, Cpeb4,
AIM1, Csf2rb2, Ctla2b, Ctnnb1, Ctsb, Ctsd, Ctsl, Ctss, Cttnbp2nl, Cxcl10, Cxcl11, Cxcl9, Cyfip1, Cyth4, Nopchap1, Ilrun, Macir, Daxx, Dck, Dcp2, Ddx5, Ddx60, Dennd1b, Dhx58, Dnaja1,
Dnaja2, Dnajc13, Dock10, Dock8, Dst, Dtx3l, Dusp1, Dync1h1, Dync1i2, Eaf1, Ehd4, Eif2ak2, Ep400, Esd, Esyt1, Etnk1, Etv3, Etv6, Evi2a, Evi2b, Fam111a, Fam53c, Fcgr1, Fgl2, Fmnl2,
Fnbp4, Fndc3a, Fnip2, Frmd4a, Ftl1, G3bp2, Gas2l3, Gbp2, Gbp3, Gbp4, Gbp5, Gbp6, Gbp7, Gbp9, Ghitm, Gla, Gm15542, GM15662, Gm17132, Gvin-ps2, Gvin-ps4, Gm29013, Gm29216, Gvin2, Gm42669,
Gm42927, Gm45038, Iigp1c, Ifi206, Gm5431, Gvin4, Gna13, Gnb4, Gns, Golga3, Gpnmb, Gpr137b, Gpx1, Grn, Gusb, Gvin1, H2-T22, H2-T23, Hat1, Hdac1, Helz2, Herc6, Hk3, Hmga1, Hnrnpa2b1,
Hnrnph2, Hp1bp3, Hsp90aa1, Hsp90ab1, Hsp90b1, Hspa1a, Hspa1b, Hspa5, Hsph1, Ier5, Ifi203, Ifi204, Ifi205, Ifi44, Ifi47, Ifih1, Ifit1, Ifit1bl1, Ifit2, Ifit3, Ifit3b, Igf2bp2, Igtp, Iigp1, Il10,
Il15, Il15ra, Il1rn, Il2rg, Il7r, Inpp5b, Iqgap1, Irf1, Irf5, Irf7, Irf8, Irgm1, Irgm2, Isg15, Isg20, Ist1, Itm2b, Itpkb, Itpr1, Kctd12, Kdm7a, Klf6, Kpna4, Krit1, Lamp1,
Lamp2, Lars2, Lgals3, Lgals8, Lgmn, Lilrb4b, Lilrb4a, Lipa, Litaf, Lnpep, Lpl, Lrp1, Lyn, Lyz2, M6pr, Macf1, Maf, Map2k1, Map2k4, Map4k3, Max, Mbnl1, Mbnl2, Mcl1, Mdfic,
Mdm2, Med13, Mier3, Milr1, Mlkl, Ifi211, Mndal, Morc3, Mov10, Mpeg1, Mpp1, Ms4a4c, Ms4a6b, mt-Co1, Mthfr, Mx1, Mx2, Mxd1, Mycbp2, Mylip, Myo1e, Nceh1, Nckap1l, Ncoa1, Nfat5,
Niban1, Niban2, Nlrc5, Nono, Nos2, Npc2, Nsd3, Nt5c3, Nup98, Oas1a, Oas1g, Oas2, Oas3, Oasl1, Oasl2, Odc1, Or2v1, Osbpl8, Pabpc1, Paf1, Parp11, Parp12, Parp14, Parp9, Pcna,
Pde7b, Pdia3, Peli1, Phf11a, Phf11b, Phf11d, Phip, Pi4k2a, Pign, Pik3ap1, Pkm, Plin2, Plk2, Pml, Pnp, Ppp1r15b, Ppp2r5a, Prdx1, Prkar1a, Prkx, Procr, Prrc2c, Psap, Psmb9, Psme2b,
Psme4, Ptbp3, Ptgs2, Ptk2b, Ifi213, Ifi209, Rab1a, Rab43, Rab7b, Rab8b, Ranbp2, Rap1b, Rap2c, Rapgef2, Rasa4, Rbbp6, Rbm5, Rbms1, Rcan1, Rel, Rgl1, Rgs1, Rigi, Rin2, Rnf114,
Rnf149, Rnf19b, Rnf213, Rnf34, Rock1, Rrbp1, Rsad2, Rtn4, Rtp4, S100a4, Samd9l, Samhd1, Sat1, Sdcbp, Selenot, Sema4d, Serinc3, Serp1, Sh3pxd2b, Skap2, Skil, Slamf7, Slc11a2, Slc15a3, Slc28a2,
Slc29a3, Slc30a1, Slc38a2, Slc3a2, Slc6a6, Slco3a1, Slfn2, Slfn4, Slfn5, Slfn8, Slfn9, Smc5, Smcr8, Smg1, Smg7, Smox, Snx2, Sp100, Sp110, Sp140, Sptbn1, Sptlc2, Sqstm1, Srgn, Srsf11,
Ssr3, St3gal5, Stap1, Stat1, Stat2, Stat3, Stx3, Stxbp3, Synj1, Tap1, Tax1bp1, Tcf4, Tcirg1, Tent5a, Tent5c, Tet2, Tgm2, Tgtp1, Tgtp2, Thbs1, Themis2, Tiparp, Tlk2, Tln1, Tlr3,
Tmem106a, Tmem131, Tmem140, Tmem67, Tmem72, Tnfsf10, Tor1aip1, Tor1aip2, Tor3a, Tpx2, Trafd1, Trim21, Trim25, Trim30a, Trim30b, Trim30c, Trim30d, Trim56, Trip12, Tut7, Uba7, Ubb, Ubc, Ube2d3, Ubr4,
Ugcg, Usp15, Usp18, Usp25, Usp9x, Vcan, Vcpip1, Vim, Vps26a, Vwa5a, Wnk1, Xdh, Xrn1, Ywhaz, Zc3h7a, Zc3hav1, Zcchc2, Zfand2a, Zfand5, Zfp36, Znfx1, Zup1, Zyx
